Organism: Homo sapiens
Source: Enrichr library Old CMAP
Set type: genes differentially expressed after treatment with a drug or compound
Resource: http://www.broadinstitute.org/cmap/

Up-regulated or higher (100):
AAR2, ABAT, ACAD10, ACOX3, ARHGAP10, ARHGEF10L, ATP13A2, ATP7A, AXIN1, BLTP3B, BMP8B, CACTIN, CAPN10, CCNT1, CDA, CDC42EP4, CDK19, CHMP6, CPQ, CRYBG2, CSF1R, DCAF15, DDX31, DDX6, DNAJB12,
DNASE1L1, DXO, EFCAB14, EHD1, ELOVL5, EMILIN2, ENO3, ERCC2, EXOC7, FAAP100, FCMR, FHL3, FKBPL, GALNT2, GAMT, GCDH, H2AC14, HIF1AN, HIPK2, HNRNPM, HRH1, INPP4A, KAT6A, L2HGDH, LINC00115,
LOC100272228, LPCAT3, LRCH3, MACF1, MRNIP, MVD, NCAPH2, NUP210, PARP12, PEX3, PGAP2, PLCG1, POMZP3, PPFIA4, PPM1G, PROCR, PTCH1, PTGDS, RAB11FIP5, RPA4, SCARB1, SDC2, SECISBP2, SEMA4C, SGSM3,
SIPA1L3, SLC27A5, SLC29A2, SNX16, SRR, STOML1, SWAP70, TAB1, TBC1D19, TCOF1, TMT1A, TOB2, TRAF4, TRIM16, TRIM36, UBE2B, UBOX5, VAMP5, WBP2, WRN, ZBTB35, ZC3H13, ZCWPW1, ZNF512B, ZNF668

Down-regulated or lower (100):
AVPI1, CTNNBL1, C1QTNF3, PPP4R3B, ACP6, GPHN, GSTM3, BANP, RETN, R3HCC1L, CFAP44, ETV4, HPS6, SLC12A9, RIN1, NIPSNAP3B, A1CF, MICALL2, ZNF671, CCL2, PIP5K1C, C5AR1, SLCO4A1, RNF122, EMSY,
GRWD1, PITPNM1, ERO1B, GRAMD1B, ZNF552, LHFPL6, MAGEF1, AHDC1, CD3D, GPNMB, CTAGE9, GNA13, SYNJ2BP, C21orf91, SCYL2, ARID5A, CIAO3, CCDC69, ZNF14, MOGS, AAMP, TSPAN32, GNL1, DYNC2H1, FAAP24,
ABCF3, HPSE, LIMD2, UPP1, TNFSF9, BAX, ZDHHC18, CXCR2, E4F1, EEIG1, IFI35, BRIP1, APH1B, ADAM10, TXLNG, RRP1, GEMIN8, PPP2R2D, RNF25, IPPK, AP5S1, SLC25A22, PPP3R1, IMPDH1, THBS3,
KCNA3, TWSG1, DHRS7B, LMNB1, PILRA, CDADC1, DTX4, KMT5A, BST1, TNNT1, DHRS9, MAP3K2, USP36, ANXA2P2, UNC119, TAF15, RAB23, TCTN2, RNF19A, STK25, ADORA3, RHOH, KYAT1, DUSP4, NT5M

Gene set: Chicago Sky Blue 6B-1330
